Organism: Mus musculus
Source: Enrichr library HDSigDB Mouse 2021
Set type: gene signatures collected for Huntington's disease research
Resource: https://www.hdinhd.org/

Genes (120):
- Traip (TRAF-interacting protein)
- Gpx6 (glutathione peroxidase 6)
- Penk (preproenkephalin)
- Pipox (pipecolic acid oxidase)
- Slc4a11 (solute carrier family 4, sodium bicarbonate transporter-like, member 11)
- Tbl1xr1 (Tbl1x/y related 1)
- Gpd1 (glycerol-3-phosphate dehydrogenase 1 (soluble))
- Cacnb3 (calcium channel, voltage-dependent, beta 3 subunit)
- Chn1 (chimerin 1)
- Ppp1r1b (protein phosphatase 1, regulatory inhibitor subunit 1B)
- Dgat2l6 (diacylglycerol O-acyltransferase 2-like 6)
- Taf4b (TATA-box binding protein associated factor 4b)
- Atp6v1c2 (ATPase, H+ transporting, lysosomal V1 subunit C2)
- Cga (glycoprotein hormones, alpha subunit)
- Kcng1 (potassium voltage-gated channel, subfamily G, member 1)
- Tnnt2 (troponin T2, cardiac)
- Cntn6 (contactin 6)
- Chrm4 (cholinergic receptor, muscarinic 4)
- Grik2 (glutamate receptor, ionotropic, kainate 2 (beta 2))
- Krt9 (keratin 9)
- Spmap2 (sperm microtubule associated protein 2)
- Steap4 (STEAP family member 4)
- Itpka (inositol 1,4,5-trisphosphate 3-kinase A)
- Kcnab1 (potassium voltage-gated channel, shaker-related subfamily, beta member 1)
- Arhgef39 (Rho guanine nucleotide exchange factor 39)
- Abcb8 (ATP-binding cassette, sub-family B member 8)
- Dzip1 (DAZ interacting protein 1)
- Sohlh1 (spermatogenesis and oogenesis specific basic helix-loop-helix 1)
- Col4a4 (collagen, type IV, alpha 4)
- Ankrd35 (ankyrin repeat domain 35)
- Mas1 (MAS1 proto-oncogene, G protein-coupled receptor)
- Tmprss6 (transmembrane serine protease 6)
- Neto2 (neuropilin (NRP) and tolloid (TLL)-like 2)
- Prl (prolactin)
- Spata21 (spermatogenesis associated 21)
- Ddit4l (DNA-damage-inducible transcript 4-like)
- Upb1 (ureidopropionase, beta)
- Plcxd1 (phosphatidylinositol-specific phospholipase C, X domain containing 1)
- Ankrd63 (ankyrin repeat domain 63)
- Kcnh4 (potassium voltage-gated channel, subfamily H (eag-related), member 4)
- Pcsk9 (proprotein convertase subtilisin/kexin type 9)
- Lrrc10b (leucine rich repeat containing 10B)
- Armcx6 (armadillo repeat containing, X-linked 6)
- Cmc2 (C-X9-C motif containing 2)
- Vrk1 (vaccinia related kinase 1)
- Sfmbt2 (Scm-like with four mbt domains 2)
- Ciart (circadian associated repressor of transcription)
- Il17rc (interleukin 17 receptor C)
- Pomc (pro-opiomelanocortin-alpha)
- Dpysl4 (dihydropyrimidinase-like 4)
- Grk4 (G protein-coupled receptor kinase 4)
- Ppp1r1a (protein phosphatase 1, regulatory inhibitor subunit 1A)
- Tcf7 (transcription factor 7, T cell specific)
- Dbp (D site albumin promoter binding protein)
- Sec14l3 (SEC14-like lipid binding 3)
- Morc4 (microrchidia 4)
- Galns (galactosamine (N-acetyl)-6-sulfatase)
- St8sia3 (ST8 alpha-N-acetyl-neuraminide alpha-2,8-sialyltransferase 3)
- Acvr1c (activin A receptor, type IC)
- B3gat1 (beta-1,3-glucuronyltransferase 1)
- Rbp4 (retinol binding protein 4, plasma)
- Enpp5 (ectonucleotide pyrophosphatase/phosphodiesterase 5)
- Gpm6b (glycoprotein m6b)
- Clspn (claspin)
- Sbsn (suprabasin)
- Nrn1l (neuritin 1-like)
- Rps6ka4 (ribosomal protein S6 kinase A4)
- Gipc2 (GIPC PDZ domain containing family, member 2)
- Sln (sarcolipin)
- Pcdhb3 (protocadherin beta 3)
- Rspo1 (R-spondin 1)
- Adora2a (adenosine A2a receptor)
- Rfc5 (replication factor C (activator 1) 5)
- Tmem114 (transmembrane protein 114)
- Cnr1 (cannabinoid receptor 1)
- Zp1 (zona pellucida glycoprotein 1)
- Id4 (inhibitor of DNA binding 4)
- Ppp4r4 (protein phosphatase 4, regulatory subunit 4)
- Nop14 (NOP14 nucleolar protein)
- Phex (phosphate regulating endopeptidase homolog, X-linked)
- B4galt7 (beta-1,4-galactosyltransferase 7)
- Scn4b (sodium channel, type IV, beta)
- Mdk (midkine)
- Ptpro (protein tyrosine phosphatase receptor type O)
- Abcf2 (ATP-binding cassette, sub-family F member 2)
- Hook2 (hook microtubule tethering protein 2)
- Pmepa1 (prostate transmembrane protein, androgen induced 1)
- Eef2 (eukaryotic translation elongation factor 2)
- Fgf3 (fibroblast growth factor 3)
- Htr2c (5-hydroxytryptamine (serotonin) receptor 2C)
- Pwwp2b (PWWP domain containing 2B)
- Arpp21 (cyclic AMP-regulated phosphoprotein, 21)
- Npy1r (neuropeptide Y receptor Y1)
- Xrcc5 (X-ray repair complementing 5)
- Dmkn (dermokine)
- Cd4 (CD4 antigen)
- Rgs4 (regulator of G-protein signaling 4)
- Rgs14 (regulator of G-protein signaling 14)
- Rasl10a (RAS-like, family 10, member A)
- Npl (N-acetylneuraminate pyruvate lyase)
- Rrm2b (ribonucleotide reductase M2 B (TP53 inducible))
- Cacng1 (calcium channel, voltage-dependent, gamma subunit 1)
- Myo7b (myosin VIIB)
- Plk5 (polo like kinase 5)
- Rfx2 (regulatory factor X, 2 (influences HLA class II expression))
- Klhl1 (kelch-like 1)
- Rbm34 (RNA binding motif protein 34)
- Pcdh20 (protocadherin 20)
- Tmem72 (transmembrane protein 72)
- Arr3 (arrestin 3, retinal)
- Arpp19 (cAMP-regulated phosphoprotein 19)
- Abi3bp (ABI family member 3 binding protein)
- Ephb6 (Eph receptor B6)
- Odf4 (outer dense fiber of sperm tails 4)
- Pde1b (phosphodiesterase 1B, Ca2+-calmodulin dependent)
- Wnt4 (WNT family member 4)
- Aqp1 (aquaporin 1)
- Man1c1 (mannosidase, alpha, class 1C, member 1)
- Kcnj4 (potassium inwardly-rectifying channel, subfamily J, member 4)
- Lipg (lipase G, endothelial type)

Gene list: CAG Length-Dependent Genes In 2 Mon Mouse Striatum PMID26900923
Study: PMID:26900923
